Time real sequences pcr primers, PMC5833420 (Table2)
Homo sapiens, Enrichr library Table Mining of CRISPR Studies

Study: PMC5833420
Set type: hits from tables of published CRISPR screens

Genes (11):
- PTEN (phosphatase and tensin homolog)
- PIK3R3 (phosphoinositide-3-kinase regulatory subunit 3)
- GAPDH (glyceraldehyde-3-phosphate dehydrogenase)
- NRL (neural retina leucine zipper)
- PIK3R5 (phosphoinositide-3-kinase regulatory subunit 5)
- PIK3R1 (phosphoinositide-3-kinase regulatory subunit 1)
- NR2E3 (nuclear receptor subfamily 2 group E member 3)
- PDPK1 (3-phosphoinositide dependent protein kinase 1)
- NFKB1 (nuclear factor kappa B subunit 1)
- MTOR (mechanistic target of rapamycin kinase)
- AKT1 (AKT serine/threonine kinase 1)
